Set: AB-05-FB25_10uM
Species: Homo sapiens
Database: Harmonizome dataset NIBR DRUG-seq U2OS MoA Box Gene Expression Profiles
Description: Dose=10uM, Pirenzepine, Muscarinic M1 Antagonists targeting CHRM1 (Novartis, 4848)
Link: https://pubchem.ncbi.nlm.nih.gov/compound/4848
Set type: drug perturbation
Association: gene-drug perturbation associations by differential expression of gene following drug perturbation
Measurement: gene expression by RNA-seq

Increased expression (68):
RPS29, RPS21, RPS3, FAU, RPL38, RPLP1, TMSB10, RPS10, RPL18, RPL32, RPL27, ROMO1, UQCR10, RPLP2, COX5B, RPL36, RPL35A, RPL34, RPL27A, RPS17, ATOX1, RPS27, C19orf33, RPS19, RPS18,
POLR2F, RPS15, UQCRQ, COX6B1, RPS12, LGALS1, RPS5, MRPL52, UBL5, BOLA2B, POLR2L, NDUFB7, SSR4, RPL35, RPL28, MRPL41, CISD3, ELOB, LAMTOR4, RPL13A, RPL37A, TIMM10, NDUFB1, PHPT1, NDUFB9,
RPS16, CENPX, COX8A, NDUFA11, RPL18A, MRPL13, LSM2, ZNF90, NDUFA2, RPS9, RPL41, MRPL14, UQCR11, S100A6, RPS27A, RPL19, ZNHIT1, S100A9

Decreased expression (3):
- KPNB1 (karyopherin subunit beta 1)
- UBALD1 (UBA like domain containing 1)
- NFKBIA (NFKB inhibitor alpha)
